Organism: Homo sapiens
Source: Enrichr library SysMyo Muscle Gene Sets
Set type: genes differentially expressed in disease samples or models against controls
Resource: http://sys-myo.rhcloud.com/

Down-regulated or lower (68):
AARS1, ACTG1, ADSS2, AGPAT5, ALG5, APTX, ATP6AP2, ATP6V0A1, ATP9A, BEX2, CAMLG, CLTA, CLTC, DYNLL1, ENO1, EPB41L4A-AS1, ERP29, FAM107B, FAM32A, FN3KRP, FTL, GDI2, GLOD4, GTF2B, HACD3,
HNRNPM, IDI1, LSM7, MED29, MRFAP1, NIF3L1, OAT, PABPC1P3, PAPSS1, PIH1D1, PJA1, PMM1, POLR2G, PPP1R8, PSMD10, PTGES3, PTPRA, RAB8A, RABAC1, RBM8A, RETREG2, RP11-444J21.2, RPL15, RPL3, RPS24,
RTN3, RTN4, SCRN1, SEC13, SERP1, SLC35A5, SRPK2, SRSF9, STAU1, STX12, TCEAL2, TMED8, TMEM14A, TMEM9, TRA2B, TSEN34, UTP18, ZFAS1

Gene list: MGS556 Human mixed sex heart ventricle v many non muscle tissues GSE7307
Study: GSE7307
